# CPC001 PC3 6H-angiogenesis inhibitor-10.0

Organism: Homo sapiens
Source: Enrichr library LINCS L1000 Chem Pert
Set type: genes differentially expressed after treatment with a drug or compound
Resource: https://clue.io/

Up-regulated or higher (45):
- IFT122 (intraflagellar transport 122)
- CIAPIN1 (cytokine induced apoptosis inhibitor 1)
- HSPG2 (heparan sulfate proteoglycan 2)
- RPL18 (ribosomal protein L18)
- CPA2 (carboxypeptidase A2)
- SOD2 (superoxide dismutase 2)
- ADH5 (alcohol dehydrogenase 5 (class III), chi polypeptide)
- WSB2 (WD repeat and SOCS box containing 2)
- SYNRG (synergin gamma)
- RGS5 (regulator of G protein signaling 5)
- PLXNA1 (plexin A1)
- ITCH (itchy E3 ubiquitin protein ligase)
- REEP4 (receptor accessory protein 4)
- NALF2 (NALCN channel auxiliary factor 2)
- ZWINT (ZW10 interacting kinetochore protein)
- DNMT1 (DNA methyltransferase 1)
- PRX (periaxin)
- HMOX1 (heme oxygenase 1)
- PRPF18 (pre-mRNA processing factor 18)
- GAPDH (glyceraldehyde-3-phosphate dehydrogenase)
- WNT7A (Wnt family member 7A)
- RFPL2 (ret finger protein like 2)
- SRC (SRC proto-oncogene, non-receptor tyrosine kinase)
- PKLR (pyruvate kinase L/R)
- SOX11 (SRY-box transcription factor 11)
- KCND3 (potassium voltage-gated channel subfamily D member 3)
- INO80B (INO80 complex subunit B)
- RASA1 (RAS p21 protein activator 1)
- NPEPL1 (aminopeptidase like 1)
- OSBPL7 (oxysterol binding protein like 7)
- NFIB (nuclear factor I B)
- TCF12 (transcription factor 12)
- LMO4 (LIM domain only 4)
- LAMB4 (laminin subunit beta 4)
- SFRP1 (secreted frizzled related protein 1)
- AQP1 (aquaporin 1 (Colton blood group))
- TBC1D1 (TBC1 domain family member 1)
- PTMA (prothymosin alpha)
- ATP2B3 (ATPase plasma membrane Ca2+ transporting 3)
- KIR3DL1 (killer cell immunoglobulin like receptor, three Ig domains and long cytoplasmic tail 1)
- RREB1 (ras responsive element binding protein 1)
- SPINK2 (serine peptidase inhibitor Kazal type 2)
- RPA1 (replication protein A1)
- FRMPD4 (FERM and PDZ domain containing 4)
- CDH3 (cadherin 3)

Down-regulated or lower (63):
ABCB6, ABHD5, ACSBG1, AMDHD2, ANKRD27, ANKRD36BP2, APEH, ARHGAP25, ARHGAP4, ARHGDIB, ARHGEF40, ASB1, ATF4, ATF7IP, ATG12, ATP5MJ, BBIP1, BTN3A1, C2CD2, CACNA1I, CD47, CD84, CD86, CDH18, CDKL5,
CENPM, CGREF1, CHIC2, CLDN7, CNIH1, COL4A6, COL5A1, DAXX, DEGS1, DENR, DHRS2, EGFR, ENOPH1, FAM184A, FERMT2, FGF18, FRAT1, FUBP1, GFI1B, GPATCH3, GRK3, GSTA1, GTF2A1, HROB, ILK,
INTS3, ITGB5, LSR, OXCT1, PSME2, PUM2, RFC5, RNPS1, RPN1, STAT5B, TFDP1, VPS28, ZC2HC1C
